Set: CRCGN014_HEPG2_24H:N18
Species: Homo sapiens
Database: Harmonizome dataset Carcinogenome Chemical Perturbation Carcinogenicity Signatures
Description: methyl carbamate 40.2 um perturbation at 24 h in HEPG2 (Carcinogenome)
Set type: small molecule perturbation
Association: gene-small molecule perturbation associations by differential expression of gene following small molecule perturbation
Measurement: gene expression by L1000 assay

Increased expression (19):
- CARMIL1 (capping protein regulator and myosin 1 linker 1)
- MYLK (myosin light chain kinase)
- LCN2 (lipocalin 2)
- MAMLD1 (mastermind like domain containing 1)
- HERC6 (HECT and RLD domain containing E3 ubiquitin protein ligase family member 6)
- GSTZ1 (glutathione S-transferase zeta 1)
- CCNA1 (cyclin A1)
- JADE2 (jade family PHD finger 2)
- CGRRF1 (cell growth regulator with ring finger domain 1)
- ALDOC (aldolase, fructose-bisphosphate C)
- NMU (neuromedin U)
- PIP4K2B (phosphatidylinositol-5-phosphate 4-kinase type 2 beta)
- TCEAL4 (transcription elongation factor A like 4)
- RRS1 (regulator of ribosome synthesis 1)
- PRKCH (protein kinase C eta)
- HEBP1 (heme binding protein 1)
- NOL3 (nucleolar protein 3)
- CSK (C-terminal Src kinase)
- ANO1 (anoctamin 1)

Decreased expression (20):
CNDP2 CCDC86 NGRN CCNB2 IARS2 PTPRK TLR4 SNX11 ST6GALNAC2 PCNA C2CD5 TLE1 CASP7 MAPK13 RPS6KA1 STAT1 ZW10 PDHX CHIC2 ALDH1A1
